Gene list: CPC009 PC3 24H-BRD-K29143967-10.0
Species: Homo sapiens
Database: Enrichr library LINCS L1000 Chem Pert
Set type: genes differentially expressed after treatment with a drug or compound
Resource: https://clue.io/

Up-regulated or higher (19):
CDHR1, ESR1, BTF3P11, CRB1, IFT81, RAD50, CAPZA2, SLC22A1, ATP6V0C, ASRGL1, CCNH, ATP2A3, CACNA1G, CNPPD1, NR0B2, STX1A, NR0B1, ERC2, CRELD2

Down-regulated or lower (17):
CCL4, IL1R1, DCPS, AFF1, GJB3, HMGCR, HEG1, DOCK6, BECN1, CPOX, TFDP1, FZR1, CASP2, SCRN1, DNAJC4, ATP5MJ, RADX
